UMOD
Homo sapiens, Harmonizome dataset LINCS L1000 CMAP CRISPR Knockout Consensus Signatures

uromodulin. The protein encoded by this gene is the most abundant protein in mammalian urine under physiological conditions. Its excretion in urine follows proteolytic cleavage of the ectodomain of its glycosyl phosphatidylinosital-anchored counterpart that is situated on the luminal cell surface of the loop of Henle. This protein may act as a constitutive inhibitor of calcium crystallization in renal fluids. Excretion of this protein in urine may provide defense against urinary tract infections caused by uropathogenic bacteria. Defects in this gene are associated with the renal disorders medullary cystic kidney disease-2 (MCKD2), glomerulocystic kidney disease with hyperuricemia and isosthenuria (GCKDHI), and familial juvenile hyperuricemic nephropathy (FJHN). Alternative splicing of this gene results in multiple transcript variants. [provided by RefSeq, Jul 2013] (NCBI Entrez Gene Database, 7369)

Link: https://ncbi.nlm.nih.gov/gene/7369
Set type: gene perturbation
Association: gene-gene associations by differential expression of gene A following perturbation of gene B
Measurement: gene expression by L1000 assay

Increased expression (249):
XIC, SCGB2A1, SCGB1D2, KRT23, CXCL5, TM9SF3, ZDHHC6, DKK1, GPM6B, PDE8B, GABRP, SERPINB2, ANXA1, ID4, SCGB2A2, DMAC2L, FABP7, MSMB, STEAP1, VNN1, DHRS2, SCN3A, GLIPR1, AMIGO2, GREB1,
TACSTD2, SCG5, BTF3P11, SELE, GLOD4, AZGP1, TAGLN2, ADAMTS5, PLOD2, PDZK1, MB, S100P, VLDLR, SLC4A4, ROBO1, PLP1, ABCG2, PDE4B, TIMM22, FHL1, CALML5, GATA6, GJA1, NEBL, WNT5A,
PKP2, MYBPC1, MUC16, LTF, GULP1, ASRGL1, KLHL41, RIPK2, CX3CR1, DRC9, ATP5F1C, BCL2A1, FKBP14, DKK4, AZIN1, SNRPB, PRNP, AKT3, CNTN1, PITX3, TFF1, SSPN, CSRP3, DDX21, PROM1,
BHLHE41, LMCD1, TKTL1, BCAT1, PAH, TCEAL2, OGN, SLC38A1, AOX1, PDLIM3, PCSK1, STK10, TMPRSS4, IFI27, PTHLH, POSTN, SLC39A6, OAT, TMEM230, SLC2A3, ASCL1, PDZRN3, MYOT, PEA15, PDE4DIP,
MME, CAV1, GDI2, DAZAP2, SNAI2, GHITM, ADD3, ALCAM, ARHGAP29, MAOB, ARL1, FERMT1, MATN2, BCHE, MYH2, SNX7, GASK1B, SMPX, SULF1, HSPA1A, MEIS2, CEP55, SAMD4A, CYP39A1, SLC38A2,
PEG3, PPM1H, COL15A1, VPS35, FMO1, FAM169A, CAV2, CD200, ACTA1, MYOF, HNMT, FZD7, FZD6, GATM, PTPRZ1, PAWR, POPDC3, TYRP1, UBA6, MYL2, NOC3L, P2RY14, KLF6, NDFIP1, PGAM1,
SGCE, RPL10, AK4, SRSF1, CHMP2B, PLPP3, BRINP3, SOX17, TGFBR3, LDB3, DGKI, SRPX, YWHAQ, PDLIM4, APOD, RAP1A, EPCAM, HSPA5, SFRP4, EXOC5, PPP1R15A, GAS1, GPM6A, ITPR1, B3GALT2,
ANXA3, SGPP1, TNKS2, CSTA, CDC42, MRPL39, ENPP4, MYOZ2, DIO2, TTN, PTPRK, FGFR1, SERPINA5, CORO1C, CD34, GNA13, ABCD3, MYRF, NAP1L2, CXADR, FBN1, SLC14A1, DCHS1, SELENOT, JAK2,
ZNF721, NLGN1, DMD, KRT7, MEN1, FAM107A, IFNG, CCNB1, RAB23, LGALS3, CD59, CALB2, PJA2, CSRP2, ADAM12, POLR2K, ACP3, TATDN2, KHDRBS3, KRT14, ANG, TAF9B, ME2, PRPF18, DEK,
SPOCK1, CD1E, RAD23B, TNFAIP6, ARID4A, MCTP1, PRKD1, NKX2-2, STXBP6, SH3GL2, FZD3, SALL1, LRRC17, PTPRN2, NCALD, CEBPB, PACSIN3, CALD1, LUM, ENPP1, SET, BTBD1, CA3, SERPINE2

Decreased expression (248):
POU2AF1, SIRT3, CEACAM6, RPS4Y1, GNAS, EIF1AY, CHP1, AQP3, CEACAM5, KDM5D, IFITM1, CTNND1, MALL, JCHAIN, SFTPA2, SFTPC, ST6GAL1, SFTPD, MCOLN1, CEACAM7, CASP10, SYNGR3, USP7, IGFBP2, IFI30,
PTK2, LAMP3, SFTPB, CYFIP2, CD151, MZB1, SPRR2B, CHKB, MET, CXCL14, LSM5, FGFR3, H1-2, GPRC5A, JPT1, TMEM131L, CD55, AP2A2, NETO2, TCL1A, RHCG, MARCKSL1, TGFB1, DDX3Y, SIDT2,
MXRA7, STAB1, C4BPA, DHCR24, FBLN1, SPRR1A, CCL19, KLF13, DNMT3A, CD79A, MAZ, GAA, PI3, CACNA2D2, FASN, EPHB2, ABCC3, CFTR, LPCAT1, ISYNA1, PLXND1, AGRN, LGALS13, TPSAB1, FUCA1,
FSCN1, HOPX, TGM2, SNX11, TM7SF2, POLR2L, PRSS8, GABRE, SPINK5, JUP, ABCA3, HMGB3, COCH, ADGRF5, C1QB, RBM34, ELN, OPN3, TBCD, PIM2, FAM30A, PPL, H2AC6, C1QA, IFITM3,
STK39, TNK2, ALOX5, SOCS1, ACTN4, MICALL1, SLCO2B1, DEAF1, SELENBP1, RNASE1, ADARB1, BRD4, ITM2C, PGD, SEC62, LEF1, CCDC69, CD180, PRKCB, CIT, PDZK1IP1, CD163, LY6E, ZNF185, MS4A1,
AHCYL2, BCAT2, ALDOA, DBN1, SELENOP, KLHDC10, CPA3, MARCHF8, POU2F2, CAPN1, IFITM2, OASL, CNOT4, SPRR1B, SLC7A8, SLPI, KANK2, FBLN2, LIMCH1, ATP8A1, KRT16, PAX5, QPRT, ATG9A, FOXO4,
THOC2, TP53I11, TMPRSS2, SMAD7, TBC1D16, JAG2, PLCB3, TECR, MAGED1, MINK1, DGKD, CSK, EVA1B, RUNX3, PDE9A, RETREG2, GTPBP1, GPA33, PMP22, SKIC2, S100A2, H2BC9, CDKN1C, MEPCE, PDE4A,
CD209, NINJ2, TRIM28, GRINA, GPI, ATP9A, JMJD6, MUC1, SEMA4D, TMEM131, C1S, KCNS3, TUBA4A, NOTCH3, AKT1, SLC15A3, NCF1C, PRKDC, IL7R, SLC16A5, TK1, DGAT1, CR2, ACACA, HMGN3,
CRK, CD320, ABCF3, LAMA5, NT5DC2, HK2, PRKD2, TRIP6, RNF19B, BLNK, LRRFIP1, SLC6A8, ABCC5, BGN, MTA1, NMU, ISG15, HPSE, PIP5K1B, IFNAR2, ABCC1, SEPTIN6, NELFA, RIN1, HNRNPL,
MNT, FDXR, CYTH1, LMO3, P2RX5, LPIN2, CYTIP, CRNN, EXOC7, CXCL13, NARF, PNPLA6, SEMA3F, IRF7, SCGB1A1, TBL1X, NSMF, CDH6, TAX1BP3, PCOLCE, GNG7, NUTF2, TRAPPC14
